Organism: Homo sapiens
Source: Harmonizome dataset LINCS L1000 CMAP Chemical Perturbation Consensus Signatures
Set type: small molecule perturbation
Association: gene-small molecule associations by differential expression of gene following small molecule perturbation
Measurement: gene expression by L1000 assay

Decreased expression (1):
- GAPDH (glyceraldehyde-3-phosphate dehydrogenase)

Gene set: BRD-K02882069
